# Reader Ythdf2 Oncogene Targetable GSE158740 1

Organism: Homo sapiens
Source: Enrichr library RNAseq Automatic GEO Signatures Human
Set type: genes differentially expressed between conditions of a GEO RNA-seq study

Up-regulated or higher (250):
NACA, COPZ1, EIF2A, OLA1, RPL35A, KLHL24, SLC39A10, RPLP0, EIF2S3, GAB1, FAU, RPS3A, RP11-466H18.1, NOB1, RPL8, RPS14, ECI1, STMN1, RPL23AP42, ASS1, RPS29, EEF1A1P9, NDUFB4, NOA1, LTA4H,
RPL29, SHMT2, ZNF146, HADHA, RPL6, RPL36A, GABARAP, PCCB, RPS24, RPL11, TMEM256, POLR1H, GMPR, EIF3E, UQCRQ, CREBRF, NIM1K, FUNDC2, ZC3H6, ADPRM, RPL3P4, PHB2, RAB4A, RAC3, ASNS,
PGRMC1, RPS15A, LDHB, RPL23A, RALGPS2, RPS4X, RPL27, RPL12, CDKN1B, FANCE, RPL32, FAM162A, CDT1, ATP5MC2, RPS28P7, RP11-592N21.1, DENND11, CDK18, AIP, RPL24, CCNG1, VMA22, LCORL, KCNN1, AC012314.1,
TMEM209, UQCRC1, IFTAP, IGBP1, DNAJC6, RPS28, CFDP1, RACK1, TMEM101, RPL41, RPL37, KDM4C, CHMP5, CFD, UQCRH, GSTA4, RPL23, ZFAND1, DARS1, EEF1A1P13, TMEM42, RPS23, C5orf63, ZCCHC9, COMMD6,
MYC, RPL30, TMEM59, RPL5, RPLP1, RNF130, LUC7L3, RPS20, RPL18, RPL7A, HSPB1, RPSA, ABCB7, CLNS1A, RPS27A, RPL13, RPL7, MZT2B, PRR36, SLC19A2, RPS17, AC012314.3, RPS7, RP11-51O6.1, CTB-63M22.1,
ANKRD37, RPL31, RPL10A, BNIP3, RPL18A, ATP5F1B, IMMP2L, NOP53, PFN2, IMPDH2, RPL38, RPS6, VDAC2, CCDC33, RPL22, RPS27, NPM1, DRAM2, RPS8, RPS10, RPL9, DBP, RPL13A, HDAC5, NSMCE1,
ATP5PD, AC012314.4, RPL32P29, YWHAE, RPS25, ZNF581, RPS12, SMYD3, PSMD10, ELFN2, SLC25A6, EIF2D, RPL28, HBP1, NPEPPS, FKBP8, RPL39, PPP2R1A, CAMLG, UMAD1, RPS19, RPL36, ATP5ME, CTD-3074O7.11, IGFBP2,
RSL24D1, PFDN5, NUDCD2, AC010970.2, ZNF415, RPL19, PRKAB2, MRPL45, FBL, RPS11, RPS5, ARL6IP4, PDE9A, SCCPDH, RNF181, ZNF277, SDAD1P1, RNF5, ABHD14A-ACY1, AC012314.5, CDC40, TECRP1, RPS9, CXADR, RP11-298I3.5,
PAIP2B, AC012314.6, BCKDHA, HDIP1, RP11-641D5.1, HINT1, RP11-761N21.2, RPLP2, LRRC75A, TRAP1, RP11-329A14.1, GKAP1, DDIT4, PRIM1, RPS21, COG4, PFDN4, GPT2, RPL34, RPL15, RPL37A, ALKBH7, RPL17, CDCA7L, TPT1,
MZT1, AC012314.2, NBEAL1, ANKMY2, GPALPP1, RPL10, TXNL4A, ARRDC3, MTSS2, ZBED8, RPL3, RPL4, RPS2, SLC18B1, EEF1A1, NOTUM, RPL35, RPL14, FAXDC2, PSPH, RPL9P8, EIF4B, KBTBD11, SNX2, TOMM7

Down-regulated or lower (250):
AAK1, ABHD2, AC073464.7, AC129778.2, ACAT2, ADAMTS9, ADAMTSL4, ADAR, ADAT1, ADRA2A, AFG3L1P, AGAP5, AL109923.1, ALK, AMOTL1, ANKRD52, AQP7P1, ARHGAP24, ARL2-SNX15, ARPC4-TTLL3, ATP11A, ATP2A2, BCAP29, BCAR3, BDKRB2,
BIRC6, BRI3BP, BRPF3, C2orf92, C3orf70, CARD9, CCDC162P, CCDC9B, CDC42EP2, CDC42EP3, CDC6, CDCP1, CDK3, CEMIP2, CFAP184, CHRNA10, CLOCK, CLSPN, CNIH3, CNN1, CNTNAP3, COA7, CPLANE1, CRTC3, CSPG4P5,
CTNND2, CYP4F25P, DAG1, DAGLA, DCHS1, DDI2, DEGS1, DGCR8, DLK1, DNM1P47, DOK3, DOLK, DPH2, DRAM1, DRD2, DTX3L, DUSP10, DUSP3, EDEM3, EEF2KMT, EIF5A2, ELAPOR1, ENG, ENO1P4, ENTPD7,
EOGT, ETV5, EXT1, FAM222B, FAM3C2P, FAT1, FBLN5, FOXC1, FZD8, GALNT7, GCLM, GIT2, GPR176, GRIK1, GRM1, H2AC18, HERC1, IDE, IFIT1, IL6ST, INTS7, IPO13, IQGAP1, ITGA6, ITPRIPL2,
KAT2B, KCNA2, KCNQ5, KIAA1549, KIAA1671, KIF7, KMT2D, LAMC1, LHX4, LIF, LRRC8D, LSG1, MACF1, MAP1A, MAP3K5, MAPK4, MC1R, MDGA1, MMP16, MRAS, MYLK3, MYO5B, NAV1, NBPF20, NCDN,
NDOR1, NEDD9, NEK8, NIN, NLRC5, NOP2, NPAS2, NPLOC4, NRP2, NT5DC3, NUP214, PABIR1, PARP12, PDZD2, PFN1P2, PHLPP2, PHTF1, PIGW, PITPNM2, PLCD4, PLEKHM1, PLXNA1, PNO1, POLQ, POLR1A,
POP1, PREX1, PSMC1P1, PSMD11, PSME3, PTPN23, PVR, RAB11FIP1P1, RAB15, RAPGEF2, RAPH1, RBM28, RHOC, RHOJ, RIPK1, RIPOR1, ROR1, RP1-130H16.18, RP11-231C14.4, RP11-381O7.3, RP11-460N11.2, RP11-574E24.3, RP13-582O9.6, RRS1, RUNX1,
SACS, SAMD9, SAMD9L, SCAMP5, SETX, SH3TC2, SLC35B1, SLC35D1, SLC35F6, SLC38A7, SLC5A6, SLF2, SMARCD1, SMG1, SMG1P5, SNUPN, SNX18P3, SOCS2, SOX5, SPAG1, SPDYE1, SPDYE16, SPDYE6, SPEN, SPRY4,
SPTBN1, SRCAP, SRGAP2, SRGAP2B, SSH1, STK17A, SVIL, SYNJ2, TACC1, TAOK2, TASOR2, TATDN2P2, TEAD1, TGFB3, TIMM22, TJP1, TLR3, TMEM127, TMEM151B, TMEM154, TMEM158, TMEM37, TMX4, TOR3A, TPM1,
TRIM14, TRIM22, TRIM47, TSPAN14, TTL, TUBG1, TXLNA, UBE3C, UBN1, UBR4, URB2, USP24, UTP20, VCAN, VPS13D, WDR62, YTHDF1, ZBTB38, ZDHHC14, ZNF142, ZNF618, ZNF778, ZNFX1, ZRSR2P1, ZZEF1

Study: GSE158740
